Organism: Homo sapiens
Source: Enrichr library RummaGEO DrugPerturbations 2025 (part 2 of 2)
Set type: genes differentially expressed after treatment with a drug or compound
Resource: https://rummageo.com/

Down-regulated or lower, continued:
NAT10, PRPS2, CENPC, SLC10A4, ADGRL1, TP53BP2, C5orf24, FASTKD4, ABT1, IPPK, OR51B5, SPAST, SCO1, NOP9, MRPL47, SYNGAP1, KAT6A, RPL7L1, ABHD10, GLRX3, WASF1, DCAF16, MAK16, CPSF2, ATXN7L3B,
DHX57, SRSF1, CDK6, ZNF142, POLR3G, MRPS35, RRP15, TRIP12, YLPM1, MRPL10, HBS1L, SLF1, KAZN, SNRNP27, ZNF143, TPRG1, PPT1, RANBP2, EIF4A1, C2orf69, POTEF, TMEM33, DDX1, CAPZA2, PRPF6,
ZBTB35, FASTKD1, YARS2, HNRNPR, LHX4, NDUFAF1, LSG1, GNL3L, SMARCD2, NOL8, INTS9, ZNF121, EIF2B1, VSTM1, MRPS24, UBE2N, PNRC2, TTK, SF3A3, PSMD2, UBQLN1, MRPL42, METTL1, UBIAD1, SCAMP3,
SLC25A22, GATC, YWHAG, NARS2, UBL5, PPP1R8, PRPF19, MBOAT2, NARS1, COQ3, PEAK1, GNE, ABCE1, RORA, SF3B1, CCT2, TUFM, NDUFAF4, ABCB5, LYPLA2, RBM28, ENTPD7, FUBP1, LARP4, EXOSC9,
SMCHD1, NANOS3, BTBD1, HNRNPA3, NOP14, TBCA, MRM3, VTA1, FASTKD3, FKBP5, DEPDC7, ATG16L1, CDK5RAP1, CDC14A, EIF4H, NSMAF, GLO1, ILF3, TIMM10, ERCC6L2, DYRK2, CLINT1, NGDN, KCNH4, MAGEA6,
WDR46, ETFA, NDUFC1, LSM14A, CYB5B, ERCC3, GART, GTF2E1, ZMPSTE24, MRFAP1, YOD1, BOP1, ZBTB24, USP46, ZNF146, RAD23B, PFKM, TM2D2, ENAH, ZNG1C, TMED5, CDC26, ELOVL6, RPUSD4, TOP2B,
ZBED4, TASOR2, NEMF, NAA15, ABCF1, RTN4IP1, PNPT1, RPS10-NUDT3, EBLN1, NEFH, MAML1, EIF5B, PPA1, DPH2, MAPRE2, BCAT1, EDRF1, COPS7B, CDR2, CTDSPL2, NCOR1, JPT2, TET3, F12, DROSHA,
REPS1, CDV3, PIK3R1, POLR1E, DCTPP1, SACS, SCD, NDUFAB1, PSMB7, GLMN, RPP40, METAP1, EDC4, SMYD2, CSNK2A2, SSB, C1GALT1, MMADHC, BPNT2, B3GALT1, CPNE3, RBBP4, JAG2, LAMA4, UBE2M,
KCNG2, ZDHHC6, KIF5B, KIF3B, MAGEA3, CLPTM1, COX10, WDR36, USP14, RBM38, MRPS9, TBX10, XYLB, VPS35, IDH3A, HELZ, ADIPOR2, FBXO45, ANKRD12, ISG20L2, MRPL12, LDHB, ALDH18A1, PSME3, SMC3,
GTF2H2C_2, CUL3, OTUD3, DDX41, SUPV3L1, EIF4G2, REXO4, MCAT, SPATS2L, PRDX3, MAGEA12, PRDX1, CCDC86, PWP1, KMT2D, NTMT1, RTCB, LONP2, VWA8, MIPEP, NUBPL, CAB39, SELENOH, C9orf78, MAGOHB,
ARMC8, LARS2, ZBTB33, LRFN4, TUBA4A, PEBP1, MRPL3, BLTP3A, COPS5, TPR, BPNT1, NSF, PHB2, SMYD5, FAM217B, BLTP2, SCFD2, METTL8, EXOSC3, DDX47, GNB4, PARPBP, ENTR1, TET1, CTRL,
CPSF6, NAIF1, PFDN1, SLC7A6, CNKSR3, TOMM22, REV3L, ADGRE2, SERPINA2, USP34, RNPS1, PSMD12, MTF2, MCU, POLR1B, MRS2, MLXIPL, PLA2G4A, CWC22, GABRG3, ADH5, FAM162A, PRMT3, CCND1, TOMM70,
DOHH, ADGRV1, PUS7L, ABHD2, UAP1, SLC4A1AP, RUVBL2, RAVER1, PEX3, ZNF37A, HDAC2, RRP7A, SHQ1, SPATC1L, CHD7, HPS5, KPNA4, ATP2B1, EIF2B5, AHCTF1, CUL1, MRPS27, HCFC1, DNAJC8, DPEP2,
PLK1, GTF2E2, CCNC, TNFRSF8, DNAJC14, ROCK1, GLUL, ENO1, PITRM1, VARS1, BRIX1, NAA16, PAGR1, MYCT1, UBA2, CIAO1, POLR2F, UBR5, IGFBP4, PAXIP1, ABCB11, DNMT1, GOT2, NCOA6, NACC1,
TRRAP, USP32, NFATC3, PSMD14, TXLNG, SNAP47, P2RX5, SPTSSA, SMG1, HSPA8, NAA50, MFN2, ANAPC5, DCBLD2, PGRMC1, CCDC88A, EIF4E, POLR1D, DPAGT1, TRAP1, MSH6, GPATCH11, OR52D1, BAZ1A, BCAS1,
GEMIN7, POLR3H, MPLKIP, PUM1, PIP5K1A, HSPA14, LDLR, PCOLCE, PYDC2, EIF3B, UBE2V2, SF3B2, FTSJ3, CCDC6, HEATR1, CLPB, SYT16, DRG2, DIMT1, SLC35E1, MCM10, MSTO1, CRACR2A, KBTBD4, PDLIM5,
ERVMER34-1, DCTN5, AREG, PIGW, UHMK1, NDUFS4, COL5A1, PDZD8, ATP5F1A, RPTOR, SZRD1, NIP7, RBM27, TENT4A, PSMA3, NFS1, TTC4, ELAVL1, EWSR1, AP4B1, DPM1, HDAC1, CEBPZ, ABCF2, MFSD12,
STXBP4, RLIM, HSPD1, CUTC, MOCS2, GRAMD2A, RNGTT, HDHD5, TSEN2, KIAA0586, PCMT1, PSMD1, NCLN, FAM124B, CCDC68, UTF1, MAPKAPK3, HTATSF1, NCOA3, MCM4, SPRTN, TMEM164, ATP23, RBBP5, NUP153,
UTP15, ABRAXAS2, AP1G1, AK2, ZNF507, TAMM41, CTR9, WDR82, ZSCAN12, COPS2, ACACA, TXNL1, TEF, SCAF11, BICD2, RNF20, CSTF2, DHX30, GLS2, TBL3, DHX8, ELP5, SPART, PRELID3B, MRPL13,
PRORP, ANGPT1, DENND4B, DHX33, PA2G4, WARS2, NTRK2, PRRC2A, DHX29, TIE1, RAI1, NUP155, ARMCX5-GPRASP2, PPP5C, SLC18B1, IDE, PPRC1, NCBP1, THRAP3, TUBGCP4, PRPF40A, NOC3L, CDC123, PARP1, RRS1,
ERAL1, SGTA, MOSPD3, NOMO1, EMC4, MRPL39, MAP4, BRWD3, PKN3, CHML, AKT1, MORF4L1, DNM1L, KLHL18, NOLC1, KDELR2, DPH1, ANAPC13, LRRC58, ICE1, NFRKB, USP47, NSUN2, TAF5, HUWE1,
RDH11, ITPK1, CAPRIN1, MAGEC1, POLR2C, PLIN4, MBD4, PSMA4, HSD17B10, PPP2CA, MTREX, TRABD, ANKRD17, GFOD1, SLCO4A1, MGST1, CA8, SRFBP1, ASXL2, BDP1, DHX15, AGO2, CD2AP, METTL13, PRPF8,
SH3BP1, TSR1, SFXN1, ADAMTS3, NUP50, MRGBP, BMS1, ARHGAP11A, SEPTIN7, GTF2I, MCMBP, KNOP1, THUMPD1, CLPTM1L, MTIF2, UBE4A, MTFR1, DDX55, PRKDC, SMIM15, KIF21A, EIF2B4, MAPK1, GEMIN6, AREL1,
BID, ZNF207, LPIN1, SPNS2, NOP58, MED18, CHD8, UBE3A, THOC2, NKRF, SHPK, PGK1, TEAD4, MRPS31, TXNDC17, URB1, RAPGEF6, UBE2K, CNOT1, ACTR6, INTS10, GPSM2, CTCFL, CENPF, HGH1,
C8orf33, SBNO1, STEAP3, SLC41A1, R3HDML, LRPPRC, DDX24, HMG20A, PRPF3, DFFA, SEPTIN11, ABL2, SBDS, SLC25A15, NLE1, ATP5MC1, CHD4, DARS2, SCLY, AGL, LSM2, COG7, ROBO2, GTF2H5, CCT7,
RRM1, GOPC, LARP4B, PRPF4, MTRR, ZNF106, TANC1, FAN1, CBX6, XRCC5, TKT, SETD1A, PMPCA, MLH3, RPUSD1, MAGEB16, SETD2, CHERP, PRP4K, NAA20, SLC4A2, IDH3B, HNRNPU, TUSC2, CPED1,
NOC2L, EXOC6, TAOK3, USP2, MTFR2, NUP98, FKBP1A, AP2B1, GNAI3, PABPC4, PPIG, NOL10, FAM78A, PSME4, TFPI, CCT4, HIPK1, RAPGEF5, ONECUT2, UXT, NSDHL, DNAJA2, PDHX, CCT5, SRPRB,
CRABP2, PFAS, TTC27, FTSJ1, THOC3, MTX1, CCT8, LPCAT4, NOP56, PDE12, ROCK2, TRIAP1, DLST, VDAC1, RCVRN, UBE3D, S100A9, UQCC6, USB1, MRPS5, ASB6, TRNT1, RPAP3, PPY, PTDSS1,
PSMD6, WDR12, SRRM5, IREB2, NCAPD2, USP24, ARHGEF7, KLHL23, NDUFS1, GNPDA1, POLR1F, ARHGAP45, RBM19, NUDCD1, TUBB3, GPR3, TENT4B, TNFRSF19, SLC35A4, VDAC3, ANO7, GUF1, WBP11, GDNF, MRPS7,
TOR1AIP2, OTULIN, TRUB2, PDSS2, MYBBP1A, FARP2, PHB1, UQCRC2, ARL2, ARHGDIA, AMER1, CHEK1, TIAL1, LY6E, MRPS17, RPS26, MOB4, CKAP5, HNRNPK, CLUH, RARS1, POU2F1, LSM3, RAB33B, CLNS1A,
DHX37, FPGT, YY1, CIPC, CLPX, VIRMA, RCC1, HERC2, TNFRSF1B, PRPF38B, UBR3, NME1, NOL11, IKZF1, EIPR1, EIF5AL1, CEP290, FBXO28, EHMT1, EBNA1BP2, RAN, MAST4, JAG1, TLK1, MED12,
GEMIN5, GMCL1, ABCF3, NUP205, UNC13D, NUP43, SRP72, SLC25A32, FBXO21, MTMR2, EIF2B3, OR51I1, INTS1, DDX23, IL15, PTCD2, WDR3, ISOC1, DNAJC24, MRPS23, MCRS1, NOM1, DLL3, COA4, DBF4,
TMEM181, TNFRSF10A, ZC3H14, QRICH1, DIAPH1, ESF1, TMEM70, API5, ATAD2B, SERPINB10, POLR2B, CUL2, MEF2C, ZSCAN32, GTF3C6, WDR77, ARHGAP19, RABEP1, PUDP, IPO4, WDR33, SPTLC1, TIMM23, GMNN, FBXO3,
TRAPPC2L, EFTUD2, PRRC2B, RIOK2, TRMT10C, SLC4A7, EMC1, F2R, DCAF4L2, GATAD2A, SUPT16H, NUCKS1, CLASP2, TCF20, ZNF598, PKDCC, AK4, UBE2L3, PAFAH1B2, NOP16, CCDC134, TMED3, MYT1, HDLBP, IPO8,
CAPN15, NLN, HS2ST1, TOB2, EEF1E1, GTF2H2, DDI2, USP39, CABIN1, NDC1, UNG, PPP1CC, ECPAS, RASGEF1A, PDCD10, SFSWAP, MCCC2, ZNF593, RPF2, SLC25A2, SRRM2, WDR4, PHIP, FCF1, HFE,
STOML2, THADA, POM121, MYCBP2, CDC73, HNRNPA2B1, IPO5, MTHFD1, CHCHD4, NSD1, NOAZFP, AQP3, PAPOLA, SOX6, POLR3B, SEMA3E, PTPN11, CACTIN, WAPL, DDX27, GTF2H1, HPRT1, MED23, CD7, NUP133,
PSMA5, PLRG1, ETNK1, CCDC169-SOHLH2, PLEKHA5, MAPK8, PKN2, RAB27B, COCH, RANGAP1, FARSB, PEX26, QSER1, IDH3G, PPP1R11, SIX4, H2AC20, PSMD3, TRIM14, G2E3, CS, TAS2R1, GABPA, ZNF562, CDC25A,
P2RY1, SLC17A7, GRWD1, SOD1, PDS5A, EIF4G1, CTU2, RCOR1, TOMM20, DHX36, KIF20B, RFTN1, XRCC6, HSPA4L, IVNS1ABP, DDR2, SRRM1, COASY, CNN2, TRIT1, PDHB, SLC7A1, RPP14, KIF14, MMS22L,
POLA1, STAU1, SNRPF, CNOT3, BRI3BP, ERCC2, HDAC3, TMOD3, ACTR2, USP7, PTGDR2, POP7, RERE, MYSM1, KPNA3, QKI, FARS2, HLTF, CFAP298, CHD1, DIS3, CTSC, GFM2, MAP2K4, PPP2R1B,
UBAP2, COA7, PRCC, PUF60, RAB1A, UPF1, PUM3, SCFD1, MRPL15, POLDIP2, CCT3, PFKFB3, SLC12A2, SUSD6, CBX3, CCNT1, KCTD9, QTRT2, GSPT1, SAE1, SERBP1, DBT, MRPL50, EI24, COX11,
KPNA6, CCDC43, SNRPD3, EIF3I, ASAP1, ECHDC1, ZNF202, RFK, PSMB5, BCL2L12, GRAMD1C, ARRB2, CCT6A, TTI1, SMG7, TUBA1C, TEX261, TYW3, SLIRP, DCAF13, CELF1, TSNAX, KDM5C, RGS14, CAVIN1,
PRPF39, DNTTIP2, ITM2A, IARS2, SLC20A2, ISG15, NEK4, EXTL2, MED9, THUMPD3, KXD1, POFUT1, MTR, TRAPPC4, HIBCH, NFYA, NUP160, EMC2, ANKRD13C, POU3F2, TEX15, PPP6R3, OSBPL11, C19orf84, HMBOX1,
WDR75, PDE4DIP, BCCIP, DDX39A, OR6K3, MARS2, NDUFA5, AGPS, MTDH, ANXA7, VPS13D, SMN2, RFWD3, ZNF148, ACLY, RO60, C19orf47, LRFN1, INTS8, SOCS4, ATIC, NDUFAF7, SRPK1, NCR3LG1, DHRS2,
AK1, TIMM21, MTHFD2L, MINPP1, NF1, LSM10, PWP2, GON7, SMG5, DMAC1, ERH, RITA1, RPL26L1, WDR43, TXNDC16, XPO4, AGPAT5, ZHX1, BAZ1B, NELFA, CCDC88C, SRMS, RPS6KA3, CTDSPL, ASPM,
SAAL1, OR51I2, TUG1, RBM39, KARS1, PTCD3, TFAM, GRPEL2, ZYG11A, RIOK1, HM13, ICE2, LATS1, CCNK, FKBP4, U2AF2, PER3, LRRC75A, DOK2, ARHGAP22, INTS13, XPO7, ALDH1B1, TIMCC, LFNG,
UGGT1, PPP4R3A, R3HDM1, POLR1G, SNRNP200, RPIA, ALMS1, KANK1, JKAMP, KCNQ5, MED14, TMEM245, ZNG1E, DNMT3B, KPNB1, SMARCC1, SCYL2, PIK3R4, SEH1L, NUDT5, RAB14, SLC39A10, TTC21B, ABCF2-H2BK1, PRRC2C,
EIF2S1, SDHD, EID1, PSTPIP2, ARIH2, RCHY1, SUV39H2, PHKA1, ARL15, ZNF480, HSPH1, C6orf52, SELENOT, DNAJC5, SLC27A5, HSP90AA1, TATDN2, ATAD1, SPPL2A, ACTR8, ZNF485, SPICE1, FHOD1, MGA, PAICS,
FOXO4, OTUD6B, PPP2R5E, DDX46, CLCC1, RRP9, VDR, DDX18, FASN, PSMC1, RPS6KB1, RUVBL1, LRIF1, WRN, PRMT7, SNRPG, FDXACB1, SNRPC, TAF9, IGF2BP1, SMC6, USPL1, UBA6, ZNRD2, ARF3,
NSMF, XPO1, NF2, EIF3A, SLC25A44, MRPL20, UQCRFS1, PHF5A, GTF3C4, TCERG1, MAP3K20, FASTKD5, HTR1F, SACM1L, RBM33, UTP20, NUFIP2, RTF2, SYP, ABHD1, ATP7A, CRKL, CUL5, MRPL19, PDCD11,
EMC7, LEO1, SMU1, DDX51, PRMT1, HYAL2, COIL, TRPM6, XRN2, QRSL1, MAP3K5, TGFBRAP1, ATL2, NDRG3, MRPS18B, CDC23, TMEM183A, BUD23, SMC5, SMG8, NRROS, KLHL8, AQP6, NOSIP, SOAT1,
WDHD1, MTPN, SUCLA2, SOWAHC, LTV1, PNN, CRLF3, TBCE, UQCC4, ALKBH8, NEURL4, ATG3, TNPO1, CAND1, CGN, GSTO1, PHF20L1, LSM12, NOP2, TMEM41A, ECT2, COMMD10, LRP6, STAT3, UBE3C,
SRCAP, TAF4, SLC45A3, FAM13A, RBM26, PSMD5, CNN3, DPP9, CAPZA1, TWNK, PSMD11, LAP3, SCARB1, HNRNPF, ZNF283, LARP7, BIRC6, TCP1, SCML2, MRPL49, NOPCHAP1, ECD, NDUFB4, LDHA, GPS1,
LUZP1, TMEM109, MRPL16, EMC6, SSBP1, DENND4A, F2RL3, LRIG3, TSLIG3A, AFF1, NELFCD, HYCC2, TPM3, GTPBP4, NANP, HOOK2, DYNC1H1, DNAJC7, UQCRH, PRDX5, AASDHPPT, PPP3R1, LRRFIP1, PIP4K2B, ILF2,
DIP2B, GPN3, MRPS22, DYNC1LI1, ANKRD28, DNAJC16, SDAD1, THUMPD2, HNRNPC, DBI, MDN1, PPAN-P2RY11, GPATCH8, MTMR6, DNAJC11, GNL3, UTP11, PRND, SON, HSPA4, RAB8A, AGK, OSBPL3, KCNN4, NUP88,
COPS4, VCP, ACOD1, NCOR2, FAM171A1, CSE1L, PDPK1, PSMC6, AUP1, PRPF38A, RIMOC1, GRID1, MMS19, FTO, SMARCD1, ALG3, ZNF587, SMARCAD1, SREK1IP1, RIOX2, BCKDK, KDM2B, USP53, SNRPE, RNF214,
CENPE, ADSS2, ACTR3, SPHK2, NOL6, ATP11C, DR1, PUS3, AKAP11, SETX, UTP18, LBR, XPO5, HMGXB3, TMED8, MAP2K7, NKTR, HACD2, ATP5F1B, CMSS1, SNX18, PLAA, ATP1A4, SF3B4, E2F8,
FAM120A, PPP1R12A, RBPJ, ASF1A, SART3, MRPL4, SLC5A6, SAMHD1, GDI2, AKAP1, ACTN4, BLMH, MTRF1, ASCC3, VKORC1L1, CNOT7, NOB1, HSP90AB1, RAB38, GNL2, LMNB2, PTBP1, RANBP6, HSD11B2, ALYREF,
RNF40, GPATCH4, PTER, DNAAF3, THAP12, SLC25A12, AAR2, RFC3, IMPDH1, TAF2, NEU3, GALNT10, PTGES3, RRAD, TDG, DHX35, ELAC2, IMP4, CAAP1, FASTKD2, AK8, TOMM5, OGFOD1, CNOT11, TPST2,
MAGEA2B, ITGB5, SNRPD2, PLPP1, MRPL44, FADS2, ADSL, G3BP1, RAD54B, CHORDC1, PWWP2A, CYCS, FUT8, MSH2, TENT2, CINP, MRPS34, GNPAT, GFM1, UMPS, MIURF, GNAQ, FAM135A, MBNL1, ZMYM4,
NT5DC3, SNX2, LANCL3, MLLT10, OSBPL9, SNU13, MPHOSPH6, SLC35F2, PARG, SUB1, ZNF35, NOMO2, KIDINS220, NAA25, CCDC138, TARDBP, PTGR3, SHLD2, HACL2, PM20D2, BCL6B, SLC19A1, STIP1, DDX52, FKBP15,
AFG2B, POLR1A, RNF8, CILK1, NCK1, CISD3, PROC, PDS5B, PIAS2, VDAC2, ANKRD36C, NUP93, HECTD1, CHUK, LRBA, LIMK1, TFB2M, TOP1, SMPD4, LIN28B, EARS2, ANKH, RRP1B, SEPHS1, IPO7,
OSBPL8, PUS7, USP38, UTP25, UBA5, DESI2, SMNDC1, STAT5A, SMARCA5, AGO1, SFMBT2, ATP6V1A, CA2, C1orf174, RLIG1, IPO11, ZC3H15, PCID2, KPNA1, LAS1L, DHCR7, DDX56, NAE1, DEK, SHPRH,
GNPDA2, MLLT11, VPS13A, GCFC2, PCBP1, NPR2, SEC14L3, DARS1, TOPBP1, POLR3A, NDUFAF2, RNF169, DLAT, POLR3K, MRPS2, LETM1, PRMT5, MRPL30, SEC23IP, CEP192, EIF2S2, GTF3C1, TMPO, DNAAF5

Gene set: GSE222047 0 V 1 IMIDAZOLE HUMAN
Study: GSE222047
